Organism: Homo sapiens
Source: Enrichr library LINCS L1000 Chem Pert
Set type: genes differentially expressed after treatment with a drug or compound
Resource: https://clue.io/

Up-regulated or higher (39):
BRCA2 BCL6 PROM1 IQGAP1 MAPKBP1 SEC23A JPT2 ADAM12 ALPG ATP2A3 GNG13 BHLHE40 TAF4 CACTIN ZNF821 C2orf72 WASHC3 ADSL DAPK1 AASS CBLB APOBEC3A LILRA6 GPR22 RACK1
APOBEC3B KAZALD1 CYP1A2 APOC4 ATXN10 GP2 CTC1 AKR1A1 DRD1 NOSIP ENDOU KRT5 H2AX B3GALT2

Down-regulated or lower (40):
- ADGRG1 (adhesion G protein-coupled receptor G1)
- APBA1 (amyloid beta precursor protein binding family A member 1)
- ATP2A3 (ATPase sarcoplasmic/endoplasmic reticulum Ca2+ transporting 3)
- BCL7A (BAF chromatin remodeling complex subunit BCL7A)
- BECN1 (beclin 1)
- BLMH (bleomycin hydrolase)
- CALD1 (caldesmon 1)
- CD58 (CD58 molecule)
- CDK13 (cyclin dependent kinase 13)
- CENPM (centromere protein M)
- CHRNA5 (cholinergic receptor nicotinic alpha 5 subunit)
- CIZ1 (CDKN1A interacting zinc finger protein 1)
- CLTA (clathrin light chain A)
- DICER1 (dicer 1, ribonuclease III)
- DMWD (DM1 locus, WD repeat containing)
- DPF2 (double PHD fingers 2)
- EGFR (epidermal growth factor receptor)
- EHD1 (EH domain containing 1)
- EI24 (EI24 autophagy associated transmembrane protein)
- EML3 (EMAP like 3)
- FZD1 (frizzled class receptor 1)
- GAL (galanin and GMAP prepropeptide)
- GINS3 (GINS complex subunit 3)
- GPR65 (G protein-coupled receptor 65)
- GSTZ1 (glutathione S-transferase zeta 1)
- HINT1 (histidine triad nucleotide binding protein 1)
- IGFBP1 (insulin like growth factor binding protein 1)
- IPO13 (importin 13)
- LRP10 (LDL receptor related protein 10)
- OXCT1 (3-oxoacid CoA-transferase 1)
- P4HA2 (prolyl 4-hydroxylase subunit alpha 2)
- PAX8 (paired box 8)
- RFX5 (regulatory factor X5)
- SATB1 (SATB homeobox 1)
- SMC4 (structural maintenance of chromosomes 4)
- SMNDC1 (survival motor neuron domain containing 1)
- TCFL5 (transcription factor like 5)
- TFDP1 (transcription factor Dp-1)
- TJP1 (tight junction protein 1)
- ZNF813 (zinc finger protein 813)

Gene set: CPC009 MCF7 6H-BRD-K38625260-10.0
